# MGS351 Human adult male vast lat old v young GSE25941

Organism: Homo sapiens
Source: Enrichr library SysMyo Muscle Gene Sets
Set type: genes differentially expressed in disease samples or models against controls
Resource: http://sys-myo.rhcloud.com/

Up-regulated or higher (42):
LGR5, ABCC5, H3-3B, ZNF274, ADAMTSL4, CPED1, INSR, LYVE1, RP11-448G15.3, CRIM1, KRTAP19-3, IL17D, C12orf75, SELENOM, UNC13C, LGI1, GPATCH8, N4BP2L1, FEZ2, ALPK2, MALT1, PFKFB2, GPAM, GCNT2, PDLIM1,
LINC01354, PSMA8, SKAP2, PCNT, RADX, KHDRBS3, KCNMA1, HCN1, RP3-523K23.2, MYH7B, ATP1B4, DNAJC5B, COL28A1, SEPTIN7P2, RP11-468E2.5, CRIM1-DT, RP4-621B10.8

Study: GSE25941
